Organism: Homo sapiens
Source: Harmonizome dataset CMAP Signatures of Differentially Expressed Genes for Small Molecules
Set type: small molecule perturbation
Association: gene-small molecule associations by differential expression of gene following small molecule perturbation
Measurement: gene expression by microarray

Increased expression (99):
ACAA2 ACYP1 ADRA1A AKAP8L AQP4 BCL6 BLTP1 BTBD8 CBL CCZ1 CD163 CD1A CD47 CDH10 CELF2 CEP112 CLCA2 CPB1 DLC1 DPF1 EEF1D EFNB3 ELAC2 ELSPBP1 FAM171A1
FBLN1 FBXO11 FSCN3 FUT9 FXYD5 GAB1 GABBR2 GCNT2 GFER GK GPR85 GSPT1 GUCY1A2 HFE HNF4A HPX HRH2 HSPG2 ICA1 IL2 IL7 ING2 IRS4 ITPR2 JPH3
KLF12 MAL MAPK7 MEFV MICAL2 MRPL41 MYBPC3 MYLK NEUROD6 NOL10 NOVA1 NOX1 NSD3 OXCT2 PADI3 PIK3C3 PLCL2 PLEKHA2 PRKG2 PTPN1 RBBP9 RNF6 RPL14 RSPH14 RUNX1
RUNX1T1 SAYSD1 SH3BP2 SKI SLC34A2 SLC35E2A SLC6A13 SLC7A8 SNCG SORBS2 SP4 STS TBX5 TCF3 TDRD12 TFAP2A THBS1 TRIM38 TRMT9B UBXN1 VHL VPS41 ZMYND8 ZNF222

Decreased expression (99):
- A1CF (APOBEC1 complementation factor)
- ALAS1 (5'-aminolevulinate synthase 1)
- ALPK1 (alpha kinase 1)
- ALS2CL (ALS2 C-terminal like)
- ARID3B (AT-rich interaction domain 3B)
- CBX8 (chromobox 8)
- CCDC85C (coiled-coil domain containing 85C)
- CCDC9 (coiled-coil domain containing 9)
- CD3D (CD3 delta subunit of T-cell receptor complex)
- CLBA1 (clathrin binding box of aftiphilin containing 1)
- CLCF1 (cardiotrophin like cytokine factor 1)
- CLEC16A (C-type lectin domain containing 16A)
- CLN6 (CLN6 transmembrane ER protein)
- CRYBB2P1 (crystallin beta B2 pseudogene 1)
- CTRL (chymotrypsin like)
- DGAT1 (diacylglycerol O-acyltransferase 1)
- DIXDC1 (DIX domain containing 1)
- DNAL4 (dynein axonemal light chain 4)
- DYRK3 (dual specificity tyrosine phosphorylation regulated kinase 3)
- EFNA3 (ephrin A3)
- EHMT1 (euchromatic histone lysine methyltransferase 1)
- ELOA2 (elongin A2)
- ELP6 (elongator acetyltransferase complex subunit 6)
- EMSY (EMSY transcriptional repressor, BRCA2 interacting)
- ETNK2 (ethanolamine kinase 2)
- EVPL (envoplakin)
- FBXL6 (F-box and leucine rich repeat protein 6)
- FBXL7 (F-box and leucine rich repeat protein 7)
- FBXW7 (F-box and WD repeat domain containing 7)
- FSD1 (fibronectin type III and SPRY domain containing 1)
- FURIN (furin, paired basic amino acid cleaving enzyme)
- GCHFR (GTP cyclohydrolase I feedback regulator)
- GINS4 (GINS complex subunit 4)
- GLS2 (glutaminase 2)
- GNG13 (G protein subunit gamma 13)
- GUSBP3 (GUSB pseudogene 3)
- H3C6 (H3 clustered histone 6)
- HOXA4 (homeobox A4)
- HPS6 (HPS6 biogenesis of lysosomal organelles complex 2 subunit 3)
- IFI6 (interferon alpha inducible protein 6)
- KCNF1 (potassium voltage-gated channel modifier subfamily F member 1)
- KCNS1 (potassium voltage-gated channel modifier subfamily S member 1)
- KDM5C (lysine demethylase 5C)
- KDM8 (lysine demethylase 8 (putative))
- LAMA3 (laminin subunit alpha 3)
- LAX1 (lymphocyte transmembrane adaptor 1)
- LINC03124 (long independently transcribed non-coding RNA 3124)
- LRP2 (LDL receptor related protein 2)
- MATK (megakaryocyte-associated tyrosine kinase)
- MED15 (mediator complex subunit 15)
- MICAL1 (microtubule associated monooxygenase, calponin and LIM domain containing 1)
- MVD (mevalonate diphosphate decarboxylase)
- NAA80 (N-alpha-acetyltransferase 80, NatH catalytic subunit)
- NAB2 (NGFI-A binding protein 2)
- NFKBIL1 (NFKB inhibitor like 1)
- NOD1 (nucleotide binding oligomerization domain containing 1)
- NPY4R (neuropeptide Y receptor Y4)
- ORAI3 (ORAI calcium release-activated calcium modulator 3)
- PCDHGB5 (protocadherin gamma subfamily B, 5)
- PDE12 (phosphodiesterase 12)
- PLCD1 (phospholipase C delta 1)
- PLEKHB1 (pleckstrin homology domain containing B1)
- PLEKHF1 (pleckstrin homology and FYVE domain containing 1)
- PLEKHG6 (pleckstrin homology and RhoGEF domain containing G6)
- PRAMEF11 (PRAME family member 11)
- PRRG4 (proline rich and Gla domain 4)
- QTRT1 (queuine tRNA-ribosyltransferase catalytic subunit 1)
- RAB30 (RAB30, member RAS oncogene family)
- RAB3D (RAB3D, member RAS oncogene family)
- RASSF2 (Ras association domain family member 2)
- RNF122 (ring finger protein 122)
- RNF125 (ring finger protein 125)
- RNF126P1 (ring finger protein 126 pseudogene 1)
- ROM1 (retinal outer segment membrane protein 1)
- RPGRIP1L (RPGRIP1 like)
- SEMA4D (semaphorin 4D)
- SGK2 (serum/glucocorticoid regulated kinase 2)
- SMPDL3B (sphingomyelin phosphodiesterase acid like 3B)
- SMR3A (submaxillary gland androgen regulated protein 3A)
- SNTA1 (syntrophin alpha 1)
- SPACA9 (sperm acrosome associated 9)
- STRA6 (signaling receptor and transporter of retinol STRA6)
- SUZ12P1 (SUZ12 pseudogene 1)
- TBC1D17 (TBC1 domain family member 17)
- TEP1 (telomerase associated protein 1)
- TIPRL (TOR signaling pathway regulator)
- TRAPPC14 (trafficking protein particle complex subunit 14)
- TRIM25 (tripartite motif containing 25)
- TTLL1 (TTL family tubulin polyglutamylase complex subunit L1)
- TUBA3C (tubulin alpha 3c)
- UBIAD1 (UbiA prenyltransferase domain containing 1)
- UBQLN4 (ubiquilin 4)
- USP5 (ubiquitin specific peptidase 5)
- XPNPEP3 (X-prolyl aminopeptidase 3)
- ZNF280A (zinc finger protein 280A)
- ZNF551 (zinc finger protein 551)
- ZNF574 (zinc finger protein 574)
- ZNF652 (zinc finger protein 652)
- ZNF692 (zinc finger protein 692)

Set: cinchonine-4107
